Gene list: BC-50-TK39_0.1uM
Species: Homo sapiens
Database: Harmonizome dataset NIBR DRUG-seq U2OS MoA Box Gene Expression Profiles
Description: Dose=0.1uM, Vpc23019, Lysophospholipid edg3 (S1P3) Receptor Antagonists;Lysophospholipid edg8 (S1P5) Receptor Partial Agonists;Lysophospholipid edg6 (S1P4) Receptor Agonists;Lysophospholipid edg1 (S1P1) Receptor Antagonists targeting S1PR1, S1PR3, S1PR4, S1PR5 (Novartis, 11588811)
Link: https://pubchem.ncbi.nlm.nih.gov/compound/11588811
Set type: drug perturbation
Association: gene-drug perturbation associations by differential expression of gene following drug perturbation
Measurement: gene expression by RNA-seq

Increased expression (2):
- THOC6 (THO complex subunit 6)
- GPX4 (glutathione peroxidase 4)
